Gene set: CPC003 HCC515 24H-wortmannin-10.0
Species: Homo sapiens
Database: Enrichr library LINCS L1000 Chem Pert
Set type: genes differentially expressed after treatment with a drug or compound
Resource: https://clue.io/

Up-regulated or higher (48):
- ALDH1L1 (aldehyde dehydrogenase 1 family member L1)
- SYK (spleen associated tyrosine kinase)
- SDHAF3 (succinate dehydrogenase complex assembly factor 3)
- CLN3 (CLN3 lysosomal/endosomal transmembrane protein, battenin)
- PTPRF (protein tyrosine phosphatase receptor type F)
- DNAJA2 (DnaJ heat shock protein family (Hsp40) member A2)
- PROS1 (protein S)
- APEH (acylaminoacyl-peptide hydrolase)
- EP300 (EP300 lysine acetyltransferase)
- NOP14-AS1 (NOP14 antisense RNA 1)
- POLD4 (DNA polymerase delta 4, accessory subunit)
- ENPP1 (ectonucleotide pyrophosphatase/phosphodiesterase 1)
- TBC1D1 (TBC1 domain family member 1)
- TGOLN2 (trans-golgi network protein 2)
- ATXN2L (ataxin 2 like)
- CYP1A2 (cytochrome P450 family 1 subfamily A member 2)
- EI24 (EI24 autophagy associated transmembrane protein)
- TAX1BP1 (Tax1 binding protein 1)
- ACTL7A (actin like 7A)
- BET1 (Bet1 golgi vesicular membrane trafficking protein)
- ERGIC3 (ERGIC and golgi 3)
- OR10J1 (olfactory receptor family 10 subfamily J member 1)
- GTPBP8 (GTP binding protein 8)
- APOF (apolipoprotein F)
- ACO2 (aconitase 2)
- CDC14B (cell division cycle 14B)
- ANKRD12 (ankyrin repeat domain 12)
- CNPPD1 (cyclin Pas1/PHO80 domain containing 1)
- ELK4 (ETS transcription factor ELK4)
- QPCTL (glutaminyl-peptide cyclotransferase like)
- RPAIN (RPA interacting protein)
- ACOX1 (acyl-CoA oxidase 1)
- AVIL (advillin)
- ABR (ABR activator of RhoGEF and GTPase)
- CD81 (CD81 molecule)
- CFLAR (CASP8 and FADD like apoptosis regulator)
- APOOL (apolipoprotein O like)
- BNC2 (basonuclin zinc finger protein 2)
- HLA-DRA (major histocompatibility complex, class II, DR alpha)
- APMAP (adipocyte plasma membrane associated protein)
- HTR5A (5-hydroxytryptamine receptor 5A)
- SYNE2 (spectrin repeat containing nuclear envelope protein 2)
- DPT (dermatopontin)
- PMAIP1 (phorbol-12-myristate-13-acetate-induced protein 1)
- DSP (desmoplakin)
- MISP (mitotic spindle positioning)
- AOX1 (aldehyde oxidase 1)
- TMEM230 (transmembrane protein 230)

Down-regulated or lower (76):
- ABCA5 (ATP binding cassette subfamily A member 5)
- ACOT13 (acyl-CoA thioesterase 13)
- ACSBG1 (acyl-CoA synthetase bubblegum family member 1)
- ACTB (actin beta)
- ADAM5 (ADAM metallopeptidase domain 5 (pseudogene))
- AKR1C1 (aldo-keto reductase family 1 member C1)
- AKT1 (AKT serine/threonine kinase 1)
- ALOX12 (arachidonate 12-lipoxygenase, 12S type)
- ANKRD36BP2 (ankyrin repeat domain 36B pseudogene 2)
- ANXA5 (annexin A5)
- APAF1 (apoptotic peptidase activating factor 1)
- APC2 (APC regulator of Wnt signaling pathway 2)
- APOA1 (apolipoprotein A1)
- APP (amyloid beta precursor protein)
- ARHGAP26 (Rho GTPase activating protein 26)
- ASB1 (ankyrin repeat and SOCS box containing 1)
- BABAM2 (BRISC and BRCA1 A complex member 2)
- BOP1 (BOP1 ribosomal biogenesis factor)
- BTN3A1 (butyrophilin subfamily 3 member A1)
- CD47 (CD47 molecule)
- CD68 (CD68 molecule)
- CD84 (CD84 molecule)
- CDC16 (cell division cycle 16)
- CDH18 (cadherin 18)
- CDKL5 (cyclin dependent kinase like 5)
- CDKN2D (cyclin dependent kinase inhibitor 2D)
- CES3 (carboxylesterase 3)
- CFLAR (CASP8 and FADD like apoptosis regulator)
- CIAO3 (cytosolic iron-sulfur assembly component 3)
- CLDN9 (claudin 9)
- CNOT8 (CCR4-NOT transcription complex subunit 8)
- CYP2A7 (cytochrome P450 family 2 subfamily A member 7)
- DAXX (death domain associated protein)
- DEGS1 (delta 4-desaturase, sphingolipid 1)
- DUSP3 (dual specificity phosphatase 3)
- DUSP4 (dual specificity phosphatase 4)
- DYRK1B (dual specificity tyrosine phosphorylation regulated kinase 1B)
- EGFR (epidermal growth factor receptor)
- EIF3M (eukaryotic translation initiation factor 3 subunit M)
- FOXG1 (forkhead box G1)
- FXYD3 (FXYD domain containing ion transport regulator 3)
- GFI1B (growth factor independent 1B transcriptional repressor)
- GNB3 (G protein subunit beta 3)
- GPX7 (glutathione peroxidase 7)
- H2AC8 (H2A clustered histone 8)
- H2BC5 (H2B clustered histone 5)
- H4C4 (H4 clustered histone 4)
- HCN2 (hyperpolarization activated cyclic nucleotide gated potassium and sodium channel 2)
- HROB (homologous recombination factor with OB-fold)
- HTR2C (5-hydroxytryptamine receptor 2C)
- IGF2R (insulin like growth factor 2 receptor)
- IGFALS (insulin like growth factor binding protein acid labile subunit)
- IL1B (interleukin 1 beta)
- ITGB5 (integrin subunit beta 5)
- KNOP1 (lysine rich nucleolar protein 1)
- LAGE3 (L antigen family member 3)
- LSR (lipolysis stimulated lipoprotein receptor)
- MOK (MOK protein kinase)
- NENF (neudesin neurotrophic factor)
- NOS3 (nitric oxide synthase 3)
- NPAS2 (neuronal PAS domain protein 2)
- OXCT1 (3-oxoacid CoA-transferase 1)
- PPP1R14B (protein phosphatase 1 regulatory inhibitor subunit 14B)
- PSME2 (proteasome activator subunit 2)
- PTGER4 (prostaglandin E receptor 4)
- PTPRC (protein tyrosine phosphatase receptor type C)
- RPN1 (ribophorin I)
- SNHG20 (small nucleolar RNA host gene 20)
- SNX6 (sorting nexin 6)
- SOX11 (SRY-box transcription factor 11)
- STAT5B (signal transducer and activator of transcription 5B)
- TIMM17B (translocase of inner mitochondrial membrane 17B)
- ZC2HC1C (zinc finger C2HC-type containing 1C)
- ZNF821 (zinc finger protein 821)
- ZNF83 (zinc finger protein 83)
- ZNF862 (zinc finger protein 862)
